Gene set: LPAR1 knockdown 96h A375
Species: Homo sapiens
Database: Enrichr library L1000 Kinase and GPCR Perturbations
Set type: genes differentially expressed after knockdown, knockout, mutation or overexpression of the named gene
Resource: https://clue.io/

Up-regulated or higher (300):
CRLF2, RFX3, ATP2B3, PPIAL4A, FAM13C, KCNK13, FAM204A, SEC63, NPPC, DOP1A, EEF2, MMP27, CCR9, TGFB1, RRH, PRAMEF12, CA7, TRPM3, MEX3C, TRPM6, USP22, ZNF816, MSH4, MYB, ANXA10,
H2AP, ADRA1B, ITPK1, ENTREP2, PRPH, EXTL1, ROBO1, AKT2, PSAP, GPR137, SH3PXD2A, HTR7, NR2C1, SCAND2P, EGLN2, BMP3, RASSF8, FOXK2, POGZ, HAND2, PI4K2A, NSUN7, PRPS1L1, NOVA2, PAOX,
COPS8, ERICH1, RRP12, TMOD2, ZNF79, TAF7L, PRPF6, IL23A, SCN11A, SLITRK5, NOP16, PQBP1, GIT1, CYLC2, LGI1, OPRL1, ACTN3, IL19, H4C2, GZMB, CREB3L1, AMELY, DDX42, KCNG2, MMP28,
SLC19A4P, IDH2, OR7C1, PRRG3, IL1B, COL19A1, TSSK2, MTRF1, TSBP1, CLBA1, PPEF1, PSORS1C1, PRG3, ZSWIM1, SLC7A4, PAX5, MCFD2, HRH4, IGSF9B, KDSR, TBX5, CCL1, NFKBIE, HOXB8, ADAMTS6,
TRMT9B, STK17A, KIAA0509, ACKR2, PCDHGC3, CACNA1I, ADAMTSL4, FAM215A, CLEC2B, RGS19, GART, SDS, XCR1, ING1, ZBTB35, LHCGR, DUOX1, MAP3K9, SHH, LRPPRC, DNAH2, TAF5, ST3GAL1, LOC646934, BTG4,
ZNF202, OR2J2, SPATA31F2P, CACNA1E, MAPK4, TGFA, RNF17, BTNL2, NPVF, CDON, OR7A10, SIX5, RBMS2, DDX23, TBX1, PRKCG, RANBP17, ITSN2, GRK4, BLK, PLA2R1, CDK8, H2AC15, RFPL3S, LMAN1L,
DKFZP434C153, BPY2, IL9R, MYH15, MEF2A, SLC8A1, SPIN2A, GOLGA8H, RBM26, AFDN, MRPS30, PSMA6, STAG3L1, HUWE1, KCNJ8, LY6G6E, P2RX3, CDADC1, HNRNPM, TRAF2, TUBA1B, CLEC16A, CTAGE1, ADRA1A, TRPC7,
IL18BP, AVPR1A, CPN2, LRTM1, GTF2H2B, LBX1, LOC100506571, ZNHIT2, VIPR2, OR11A1, TGS1, URB1, AGRP, MTTP, MBL1P, LATS1, PMFBP1, GPATCH4, H2AC16, MC5R, FSHR, KCNC3, NAG18, CRYBA4, CACNA1B,
EDDM3A, TPH1, QTRT1, OVOL1, ZNF200, CCKAR, SNAPC4, MT4, GAS8-AS1, HR44, NCLN, HARS1, WDCP, KCNK7, RAI14, OR5I1, INSL3, SSTR4, CDK13, GHRH, MPPED1, DDX47, RNF32, BTBD7, SHOX2,
LOC92249, SNRK, PPP4R4, OR10H2, LPO, HES2, LOC100093698, PCYT2, RPUSD2, TRHR, HLA-DOA, RABEPK, EPHB3, PKD2L2, GJB3, RIC8B, NMBR, PDE12, KCNJ13, CCDC9, MLXIP, MLNR, MORC3, FOXD3, RNASEH1,
IFNA6, EIF5A, H2AC14, PRKN, SMAD9, ZC2HC1C, EIF3B, IRAG2, KAZALD1, KIF17, ZNF654, TOGARAM1, HOXA2, SMR3B, THPO, RS1, ISG20L2, HAO1, LCOR, PRPF40A, SLC1A6, HES1, ZNF589, KMT2D, CSRNP2,
MARK4, LOC647070, SNRPG, FXN, BAG5, DCLRE1A, SIKE1, CRYGA, QPCTL, VPS53, DLGAP2, TOP1, RDH8, VWA8, KCNE5, TSR1, ARL15, RPL35, FN3K, MIR600HG, RPA4, SYT12, SLC35E2A, CUL1, GPX5

Down-regulated or lower (300):
LMO1, EPB41, POLR2L, LYRM9, TRPA1, NALF2, KBTBD4, TRIM24, DCAF11, TRIP6, GJC2, INTS3, TMEM127, HOXA10, APC2, CUL5, PPP1R2, N4BP2L1, PTPRN, KLHL26, RABL3, ARFGAP2, MED6, SLC13A4, HTR6,
PLPPR2, RPN1, CCDC6, MTF1, EPHA1, TMEM97, RAB40C, WSCD2, RPS15A, HNF1B, SIK3, CSPP1, WDR83OS, WDR37, SHTN1, DOK5, TMED9, SLC9D1, HIPK3, DNAJC3, DNM1, TRIM48, COPB2, AGO1, UBOX5,
SEC61A2, RNF208, LOC100131532, THOC5, PIK3CB, SLC35F5, C12orf43, SYNGR1, GNPDA1, SLC4A8, ASTN1, CPS1-IT1, GNAS, FIS1, AKR1B10, NBR1, ATN1, SKIC8, ANXA2, XPA, GTPBP4, TAOK2, PAK4, KNTC1, NRP1,
TRIM66, HSPA12A, DST, USP47, QSOX1, SLC6A4, YBX2, RPL39, MAN1A2, MPV17, COASY, RPA2, CDC5L, NENF, HNRNPR, IFT38, MYLK3, ATP6V0A1, RAF1, YME1L1, PRDM2, HSD17B11, FKBP2, BAZ2A, PIGC,
PCIF1, MFAP3, RAB6A, MMP25, RAB3IL1, OTUD3, VDAC1, ADGRB1, BICD1, DSCAM, FAM168A, MTCL2, EPB41L2, TPK1, PIN1, ARHGEF26, ABLIM1, TNFSF9, SKIC3, CTSL, DIDO1, TPI1, BIN3-IT1, DBNDD1, CZIB,
C8B, IFIT5, FAM13A, TCL6, CAMKMT, CA8, COPS5, REEP5, KAT5, PRKACA, PRSS21, USP49, SEMA4A, SCAMP2, C2CD5, TBC1D10B, CD300C, PAPOLG, CARHSP1, P4HA2, CAVIN2, CMTM6, CDH22, KCNJ10, ORMDL2,
KDELR3, ZNF711, LGALS13, ZBTB14, AAK1, TRIM62, SLC5A2, CYCS, SH3YL1, COG4, EML1, ATAD2B, FAM110D, HERC3, SCARB2, TBR1, TNPO2, GRIK5, H2BC13, LGALS1, SLC44A4, TRAFD1, DMTN, HCFC1, AAMDC,
KIFC3, DPAGT1, UBE2L3, ARHGEF4, MKRN2, NTRK3, LRRN2, ERMAP, GDAP1L1, KCTD20, TMCC2, CRYBB2, LRRC8E, NFX1, CFL1, STUM, PSMD2, RHAG, ZNHIT1, TNF, TNFSF8, CNOT1, DNAJC13, CXCL8, SLC33A1,
UQCR10, UQCRQ, RUFY3, RPP14, SLC12A3, CDC27, NDUFA9, PEX19, RHO, STAU2, SLC35F6, PTN, TP53BP2, NUDT9, NAGA, TMCO1, SLC2A8, PLEKHM2, WASHC3, KAT8, MPP3, CENPB, ANXA7, CUL2, CRYAB,
LOC100134713, NRXN3, KLC1, ZNF212, PAIP2B, HPN, RPL36AL, GORASP1, NME8, HACL2, SLC2A1, CYP2U1, TMOD3, ZBTB40, HPS5, COX10, ACTR1B, FCER1A, SCAMP1, SOD2, CHRNA10, PHLDB1, FAXDC2, PIGN, NAGK,
SLC16A8, CRBN, TUFM, SMIM7, PLXNB1, SOX14, TMEM80, MTMR4, ARPP19, RAB3A, STARD8, DCUN1D1, DHX15, BCAS3, ANKRD55, UBE2L6, ST13, RECQL5, FAM66D, LARP4B, ZNF280A, SAMD14, UCP3, NDRG3, CSRP1,
PXN, SEMA3A, ARHGAP33, C19orf53, MYCBP2, RPS6KA4, COX16, GMPPA, DSG2, RUSC2, PDPR, KSR1, ADPRH, KIF3C, ATP6V0D1, INE1, ZNF747, TSC22D4, WAS, KRT17, IL22, AQP2, PGRMC1, STX10, LINC03124
